# BC-57-KZ72_10uM

Organism: Homo sapiens
Source: Harmonizome dataset NIBR DRUG-seq U2OS MoA Box Gene Expression Profiles
Set type: drug perturbation
Association: gene-drug perturbation associations by differential expression of gene following drug perturbation
Measurement: gene expression by RNA-seq

Dose=10uM, AMP-Activated Protein Kinase (AMPK) Activators targeting PRKAA1, PRKAA2, PRKAB1 (Novartis, 11360391)

Increased expression (13):
NPC2, TRAP1, RPS3, PXMP2, MYL6, MAPK12, ABHD14B, THOC6, LALBA, PSMB3, UFD1, NDUFS7, DLL1

Decreased expression (6):
HNRNPA2B1, BIK, MED10, CLU, ESYT1, DNASE1L1

Link: https://pubchem.ncbi.nlm.nih.gov/compound/11360391
